# Methenamine

Organism: Homo sapiens
Source: Enrichr library LINCS L1000 Chem Pert Consensus Sigs
Set type: genes differentially expressed after treatment with a drug or compound
Resource: https://maayanlab.cloud/sigcom-lincs/#/Download

Up-regulated or higher (245):
ABCA8, ABCC5, ACAT2, ACKR3, ADAMTS1, ADH5, ADIRF, AKTIP, AMIGO2, ANK2, ARHGEF40, ARL6IP1, BDH2, C1R, C2CD5, CAB39, CAPN6, CARHSP1, CCDC86, CCNB1, CCNB2, CD163, CD27, CD53, CDK2AP2,
CDV3, CELF2, CEP63, CHCHD7, CHEK2, CHI3L2, CHMP2B, CIAPIN1, COL2A1, COL9A3, COLEC12, CRLF1, CST3, CTSC, CTSK, CXCL1, CXCL12, CXCL3, CXCL5, CXCL9, DACT1, DCN, DCPH1, DDR2, DDX39A,
DEK, DENND2D, DES, DHFR, DLD, DPYD, DPYSL2, DSE, DSTN, DYNLL1, DYNLRB1, EFCAB11, EIF2D, EIF5A, ELF1, ELP5, EPYC, EVC, EVI2A, F13A1, FBN1, FBP1, FCN3, FGF1, FKBP11,
FOXO1, GCH1, GJA1, GLT8D2, GNA15, GOLGA8A, GPNMB, GPR137B, GPX3, HAPLN1, HERPUD1, HILPDA, HLA-DMA, HLA-DMB, HLA-DPA1, HLA-DPB1, HLA-DQA1, HLA-DQB1, HOXA10, HOXB6, HOXB7, HSD17B7, HSPA2, HSPA6, HSPA8,
ID3, IFI27, IGF1, IGFBP2, IGFBP4, IGFBP5, IKZF1, IL1R1, IL2RB, IL32, IL6, ING3, IRAK3, IRF8, IRS2, ISLR, KLHL21, KPNA2, LAMB1, LCK, LHFPL6, LMO4, LOX, LSM3, LTB,
LYZ, MAF, MAL, MAN1C1, MAP2K1, MAP4K4, MAPK13, MFAP5, MICB, MINK1, MMP9, MRPL16, MRPL18, MRPS16, MS4A6A, MT1E, MT1F, MT1G, MYCN, NAXD, NCAM1, NDRG1, NDUFB8, NFASC, NFAT5,
NPIPA1, NPIPB3, NPRL2, NR3C1, NRCAM, NRN1, NUP85, PCDH9, PCNA, PDE1A, PDE4DIP, PDE8B, PDLIM5, PDZRN3, PGAM1, PIK3IP1, PITPNB, PLA2G2A, PLK1, PLOD2, PLPP3, PLS3, PLSCR3, PLSCR4, PLTP,
POLG2, POLR2I, PPIF, PRIM1, PTGER3, PTGIS, PTPRD, PTTG1, PURA, PVALB, QKI, RAP2A, RARRES1, RBL2, RFTN1, RIOX2, RNF167, RRAGD, RTL8C, S100P, SAMD4A, SAMSN1, SAP30, SCRG1, SDC2,
SELE, SERPINE2, SFRP4, SGCE, SLC12A2, SLC19A2, SLC24A3, SLC25A38, SLC39A14, SLC7A7, SMARCB1, SNX5, SOD2, SOD3, SPARC, SPHK2, SPINT2, SRPX, SRSF5, SRSF7, SSBP2, ST13, STAR, STX7, SULF1,
SYNE1, TBC1D4, TBCB, TCL1A, TFPI2, TLE4, TMEM106C, TMEM243, TMEM70, TNIP1, TOX, U2AF1, VAMP1, VCAM1, VGLL4, WIPF1, WTAP, ZBTB1, ZEB2, ZWINT

Down-regulated or lower (247):
ACOT13, ACSL1, ADA2, ADGRG2, ADO, ADRB2, AGT, AHNAK2, AHSG, ALB, ALDH1A1, ANOS1, ANPEP, ANXA1, ANXA4, APLP2, APOA1, APOB, APOC1, APOLD1, AQP3, AQP9, ARL4A, ASMTL, ASPH,
ASS1, ATF3, AVL9, AZGP1, BACE2, BLVRB, BSPRY, CALCRL, CAPN2, CARD10, CASP10, CASP8, CAV1, CBS, CD151, CD177, CD93, CDC42SE1, CDH1, CDS1, CEACAM1, CEACAM6, CFB, CHD9, CHI3L1,
CHMP4A, CHN1, CHST1, CHST15, CKAP4, CLDN4, CLDN8, COL18A1, CRABP2, CRK, CSPG5, CTSZ, CXADR, DCAF10, DDX3Y, DEFB1, DEGS1, DHRS9, DOP1B, DPYSL3, DSP, DUOX2, DUSP4, DUSP5, ECI1,
EIF1AY, ELF3, ELOVL5, EMP1, ENAH, ENG, FBXW2, FCER1G, FIS1, FMO3, FMO5, FZD1, G0S2, G6PD, GABRP, GAL, GALNT6, GC, GCLC, GLTP, GMPR, GPER1, HIP1, HMG20B, HMGCS1,
HPSE, IDH1, IFITM1, IFITM2, IFITM3, IL1RN, INHBB, ITGA4, ITGA5, ITGA6, JADE3, KCNN4, KDM5D, KIAA0930, KIF20A, KIF5C, KLK11, KLK6, KLK7, KRT14, KRT15, KRT17, KRT23, KRT5, KYNU,
LCN2, LGALS1, LITAF, LPL, LTF, LY6E, LYN, LYPD1, MALL, MAMLD1, MAN2A1, MDK, MET, MEX3D, MFSD12, MLPH, MMP7, MPZL2, MTCL1, MUC16, MYOF, NCF2, NES, NFE2L3, NFIB,
NLRP2, NMU, NOTCH3, NR2F1, NRGN, NXN, ORM1, OXTR, PDZK1, PDZK1IP1, PERP, PGLS, PHACTR4, PHLDA1, PHLDA2, PIKFYVE, PIP, PIR, PKP2, PLAC8, PLIN3, PLK2, PLPP2, PMEPA1, PODXL,
PPL, PRKCB, PSMD13, PSPH, PTGS2, PXDN, PYCARD, R3HDM4, RASGRP1, RBM47, RBP1, RGCC, RHOC, RIPK4, RNF141, RPRD1A, RPS4Y1, RPS6KA3, RREB1, RTN1, S100A2, S100A8, S100A9, SCARB2, SCGB1D2,
SCGB2A1, SCGB2A2, SERPINA1, SERPINB6, SEZ6L2, SFTPA2, SFTPB, SH3BP4, SHOX2, SIRT3, SLC67A1, SLC6A14, SLC7A11, SLPI, SNAP25, SORBS2, SORD, SOX11, SPINK5, SPRR1B, SRD5A1, SRR, STMN2, SV2C, SYT1,
TAC1, TACSTD2, TAOK3, TBC1D9, TGFA, TGFB1, TIMP1, TM4SF1, TMC5, TMEM158, TMSB15A, TRAPPC3, TRIB2, TRIM29, TUBA1A, TXNRD1, TYMP, TYROBP, USP7, VWF, WFDC1, ZKSCAN1
